Organism: Homo sapiens
Source: Enrichr library LINCS L1000 Chem Pert
Set type: genes differentially expressed after treatment with a drug or compound
Resource: https://clue.io/

Up-regulated or higher (56):
- ADA (adenosine deaminase)
- ADH5 (alcohol dehydrogenase 5 (class III), chi polypeptide)
- AHCYL2 (adenosylhomocysteinase like 2)
- AHNAK (AHNAK nucleoprotein)
- AKAP9 (A-kinase anchoring protein 9)
- ALG8 (ALG8 alpha-1,3-glucosyltransferase)
- APEH (acylaminoacyl-peptide hydrolase)
- APMAP (adipocyte plasma membrane associated protein)
- APOE (apolipoprotein E)
- ASB4 (ankyrin repeat and SOCS box containing 4)
- ATP2C1 (ATPase secretory pathway Ca2+ transporting 1)
- CA14 (carbonic anhydrase 14)
- CCDC144A (coiled-coil domain containing 144A)
- CCND2 (cyclin D2)
- CEBPD (CCAAT enhancer binding protein delta)
- CEP85 (centrosomal protein 85)
- CLEC4A (C-type lectin domain family 4 member A)
- CTRB2 (chymotrypsinogen B2)
- CYP2R1 (cytochrome P450 family 2 subfamily R member 1)
- CYP3A43 (cytochrome P450 family 3 subfamily A member 43)
- DNAH9 (dynein axonemal heavy chain 9)
- DNAI2 (dynein axonemal intermediate chain 2)
- DPT (dermatopontin)
- DST (dystonin)
- DSTNP2 (DSTN pseudogene 2)
- DUSP22 (dual specificity phosphatase 22)
- EDA (ectodysplasin A)
- EDEM3 (ER degradation enhancing alpha-mannosidase like protein 3)
- EPS8L2 (EPS8 signaling adaptor L2)
- FRMPD1 (FERM and PDZ domain containing 1)
- GOLGB1 (golgin B1)
- GRB10 (growth factor receptor bound protein 10)
- GSTM1 (glutathione S-transferase mu 1)
- GYG2 (glycogenin 2)
- HEBP1 (heme binding protein 1)
- HLA-DRA (major histocompatibility complex, class II, DR alpha)
- HLF (HLF transcription factor, PAR bZIP family member)
- HLTF (helicase like transcription factor)
- HOXA11 (homeobox A11)
- IDUA (alpha-L-iduronidase)
- IKZF1 (IKAROS family zinc finger 1)
- L1CAM (L1 cell adhesion molecule)
- LLPH (LLP homolog, long-term synaptic facilitation factor)
- LONP2 (lon peptidase 2, peroxisomal)
- NQO2 (N-ribosyldihydronicotinamide:quinone dehydrogenase 2)
- PGRMC1 (progesterone receptor membrane component 1)
- PLSCR2 (phospholipid scramblase 2)
- PLXDC1 (plexin domain containing 1)
- PLXNA1 (plexin A1)
- PTMA (prothymosin alpha)
- RAD50 (RAD50 double strand break repair protein)
- RFPL2 (ret finger protein like 2)
- RFX1 (regulatory factor X1)
- RIMS2 (regulating synaptic membrane exocytosis 2)
- RPL18 (ribosomal protein L18)
- SLC29A1 (solute carrier family 29 member 1 (Augustine blood group))

Down-regulated or lower (17):
ACAA2, ALOX12, APOOL, ARMC7, ATP2A3, B4GALT7, COPZ1, CORIN, EED, FBXW10B, GNAT1, IL6ST, ITCH, ITGBL1, NRIP3, OXCT1, TRIB1

Gene set: CPC020 PC3 24H-BRD-K11558771-10.0
